Lapatinib ditosylate_AN3 CA
Homo sapiens, Harmonizome dataset Tahoe Therapeutics Tahoe 100M Perturbation Atlas

Lapatinib ditosylate perturbation in AN3 CA cell line (Tahoe Therapeutics)

Set type: drug perturbation
Association: gene-drug perturbation associations by differential expression of gene following drug perturbation
Measurement: gene expression by RNA-seq

Increased expression (100):
- MEST (mesoderm specific transcript)
- TPT1 (tumor protein, translationally-controlled 1)
- RPL37A (ribosomal protein L37a)
- ACTG1 (actin gamma 1)
- RPS12 (ribosomal protein S12)
- GAPDH (glyceraldehyde-3-phosphate dehydrogenase)
- RPL13A (ribosomal protein L13a)
- RPS8 (ribosomal protein S8)
- HMGA1 (high mobility group AT-hook 1)
- PDE4D (phosphodiesterase 4D)
- RPL26 (ribosomal protein L26)
- TSHZ2 (teashirt zinc finger homeobox 2)
- HNRNPA1 (heterogeneous nuclear ribonucleoprotein A1)
- PDE10A (phosphodiesterase 10A)
- RPL23 (ribosomal protein L23)
- RPL5 (ribosomal protein L5)
- MT2A (metallothionein 2A)
- RPL35A (ribosomal protein L35a)
- RPS3 (ribosomal protein S3)
- RPS13 (ribosomal protein S13)
- RPS2 (ribosomal protein S2)
- LINGO2 (leucine rich repeat and Ig domain containing 2)
- RPS23 (ribosomal protein S23)
- HNRNPA2B1 (heterogeneous nuclear ribonucleoprotein A2/B1)
- HSPA8 (heat shock protein family A (Hsp70) member 8)
- RPS27A (ribosomal protein S27a)
- GSE1 (Gse1 coiled-coil protein)
- RPS6 (ribosomal protein S6)
- ENO1 (enolase 1)
- RPS25 (ribosomal protein S25)
- RPL36 (ribosomal protein L36)
- EGFR (epidermal growth factor receptor)
- RPL38 (ribosomal protein L38)
- DOCK3 (dedicator of cytokinesis 3)
- RPS17 (ribosomal protein S17)
- RPL6 (ribosomal protein L6)
- RPL37 (ribosomal protein L37)
- IGF2 (insulin like growth factor 2)
- RPS29 (ribosomal protein S29)
- DNAJC5 (DnaJ heat shock protein family (Hsp40) member C5)
- RPS15 (ribosomal protein S15)
- RPLP2 (ribosomal protein lateral stalk subunit P2)
- EGR1 (early growth response 1)
- HMGA2 (high mobility group AT-hook 2)
- INTS6 (integrator complex subunit 6)
- PPP6R3 (protein phosphatase 6 regulatory subunit 3)
- RPL7A (ribosomal protein L7a)
- RPL11 (ribosomal protein L11)
- TEAD1 (TEA domain transcription factor 1)
- PHLDA1 (pleckstrin homology like domain family A member 1)
- SPRY4 (sprouty RTK signaling antagonist 4)
- RACK1 (receptor for activated C kinase 1)
- RAD51B (RAD51 paralog B)
- HNRNPH1 (heterogeneous nuclear ribonucleoprotein H1)
- GLI2 (GLI family zinc finger 2)
- IGFBP3 (insulin like growth factor binding protein 3)
- PSD3 (pleckstrin and Sec7 domain containing 3)
- RPS14 (ribosomal protein S14)
- EEF1D (eukaryotic translation elongation factor 1 delta)
- RPS10 (ribosomal protein S10)
- DSCAM (DS cell adhesion molecule)
- LGALS12 (galectin 12)
- GANAB (glucosidase II alpha subunit)
- ATP11A (ATPase phospholipid transporting 11A)
- RPL7 (ribosomal protein L7)
- SCD (stearoyl-CoA desaturase)
- FNDC3B (fibronectin type III domain containing 3B)
- FTH1 (ferritin heavy chain 1)
- GPC6 (glypican 6)
- CUX1 (cut like homeobox 1)
- PCDH7 (protocadherin 7)
- RPL36A (ribosomal protein L36a)
- LRRFIP1 (LRR binding FLII interacting protein 1)
- CREM (cAMP responsive element modulator)
- TAOK1 (TAO kinase 1)
- FNIP1 (folliculin interacting protein 1)
- HIPK2 (homeodomain interacting protein kinase 2)
- CUBN (cubilin)
- MSRB3 (methionine sulfoxide reductase B3)
- RPS27 (ribosomal protein S27)
- EEF1A1 (eukaryotic translation elongation factor 1 alpha 1)
- TCF7L2 (transcription factor 7 like 2)
- RPL27 (ribosomal protein L27)
- HLA-B (major histocompatibility complex, class I, B)
- NACA (nascent polypeptide associated complex subunit alpha)
- SMAD3 (SMAD family member 3)
- SFPQ (splicing factor proline and glutamine rich)
- SIK3 (SIK family kinase 3)
- KTN1 (kinectin 1)
- CD63 (CD63 molecule)
- RPL31 (ribosomal protein L31)
- SET (SET nuclear proto-oncogene)
- RPL9 (ribosomal protein L9)
- KDM5C (lysine demethylase 5C)
- RPL17-C18orf32 (RPL17-C18orf32 readthrough)
- WNK1 (WNK lysine deficient protein kinase 1)
- SMYD3 (SET and MYND domain containing 3)
- RABGAP1L (RAB GTPase activating protein 1 like)
- COX4I1 (cytochrome c oxidase subunit 4I1)
- TPM3 (tropomyosin 3)

Decreased expression (100):
- NFIB (nuclear factor I B)
- SOX4 (SRY-box transcription factor 4)
- QKI (QKI, KH domain containing RNA binding)
- IMMP2L (inner mitochondrial membrane peptidase subunit 2)
- AP3B1 (adaptor related protein complex 3 subunit beta 1)
- HSPA5 (heat shock protein family A (Hsp70) member 5)
- COL1A2 (collagen type I alpha 2 chain)
- KMT2C (lysine methyltransferase 2C)
- ZFAND3 (zinc finger AN1-type containing 3)
- MEOX2 (mesenchyme homeobox 2)
- PTMA (prothymosin alpha)
- MATR3 (matrin 3)
- TET1 (tet methylcytosine dioxygenase 1)
- NFIA (nuclear factor I A)
- PEG10 (paternally expressed 10)
- KDM5B (lysine demethylase 5B)
- APBB2 (amyloid beta precursor protein binding family B member 2)
- SBF2 (SET binding factor 2)
- TUT4 (terminal uridylyl transferase 4)
- MAP4K5 (mitogen-activated protein kinase kinase kinase kinase 5)
- PCM1 (pericentriolar material 1)
- ZNF292 (zinc finger protein 292)
- CENPF (centromere protein F)
- TUBB (tubulin beta class I)
- TPK1 (thiamin pyrophosphokinase 1)
- RNF145 (ring finger protein 145)
- P4HA1 (prolyl 4-hydroxylase subunit alpha 1)
- RBPJ (recombination signal binding protein for immunoglobulin kappa J region)
- GOLGA4 (golgin A4)
- JMJD1C (jumonji domain containing 1C)
- HSP90B1 (heat shock protein 90 beta family member 1)
- PDGFC (platelet derived growth factor C)
- NPM1 (nucleophosmin 1)
- PIK3C2A (phosphatidylinositol-4-phosphate 3-kinase catalytic subunit type 2 alpha)
- NIPBL (NIPBL cohesin loading factor)
- RPS4X (ribosomal protein S4 X-linked)
- ARL6IP1 (ARL6 interacting reticulophagy regulator 1)
- SRRM2 (serine/arginine repetitive matrix 2)
- YWHAZ (tyrosine 3-monooxygenase/tryptophan 5-monooxygenase activation protein zeta)
- XPO1 (exportin 1)
- HDLBP (high density lipoprotein binding protein)
- RB1CC1 (RB1 inducible coiled-coil 1)
- AFF4 (ALF transcription elongation factor 4)
- GLS2 (glutaminase 2)
- FGFR2 (fibroblast growth factor receptor 2)
- TTC3 (tetratricopeptide repeat domain 3)
- SMARCA1 (SNF2 related chromatin remodeling ATPase 1)
- RNF130 (ring finger protein 130)
- MMP16 (matrix metallopeptidase 16)
- RLF (RLF zinc finger)
- NPEPPS (aminopeptidase puromycin sensitive)
- CBX3 (chromobox 3)
- HACE1 (HECT domain and ankyrin repeat containing E3 ubiquitin protein ligase 1)
- VPS26A (VPS26 retromer complex component A)
- FBXO11 (F-box protein 11)
- NF1 (neurofibromin 1)
- OLA1 (Obg like ATPase 1)
- TM9SF3 (transmembrane 9 superfamily member 3)
- MKLN1 (muskelin 1)
- HELZ (helicase with zinc finger)
- SNX13 (sorting nexin 13)
- TMSB10 (thymosin beta 10)
- SUCO (SUN domain containing ossification factor)
- KLHL24 (kelch like family member 24)
- KHDRBS1 (KH RNA binding domain containing, signal transduction associated 1)
- CANX (calnexin)
- TRPM7 (transient receptor potential cation channel subfamily M member 7)
- RSF1 (remodeling and spacing factor 1)
- KMT2E (lysine methyltransferase 2E (inactive))
- HBP1 (HMG-box transcription factor 1)
- SFTPA2 (surfactant protein A2)
- BTAF1 (B-TFIID TATA-box binding protein associated factor 1)
- PNRC1 (proline rich nuclear receptor coactivator 1)
- NEK7 (NIMA related kinase 7)
- PRKG1 (protein kinase cGMP-dependent 1)
- SHOC2 (SHOC2 leucine rich repeat scaffold protein)
- CLINT1 (clathrin interactor 1)
- CADM2 (cell adhesion molecule 2)
- PPP2CA (protein phosphatase 2 catalytic subunit alpha)
- GARS1 (glycyl-tRNA synthetase 1)
- TAF1D (TATA-box binding protein associated factor, RNA polymerase I subunit D)
- CSDE1 (cold shock domain containing E1)
- ZMYM2 (zinc finger MYM-type containing 2)
- DNAJC1 (DnaJ heat shock protein family (Hsp40) member C1)
- MTUS1 (microtubule associated scaffold protein 1)
- GPCPD1 (glycerophosphocholine phosphodiesterase 1)
- UBR3 (ubiquitin protein ligase E3 component n-recognin 3)
- TBL1XR1 (TBL1X/Y related 1)
- PHIP (PHIP subunit of CUL4-Ring ligase complex)
- ARHGAP21 (Rho GTPase activating protein 21)
- CDKAL1 (CDKAL1 threonylcarbamoyladenosine tRNA methylthiotransferase)
- CHD9 (chromodomain helicase DNA binding protein 9)
- GBE1 (1,4-alpha-glucan branching enzyme 1)
- RBM25 (RNA binding motif protein 25)
- PIAS2 (protein inhibitor of activated STAT 2)
- AKAP10 (A-kinase anchoring protein 10)
- PDPK1 (3-phosphoinositide dependent protein kinase 1)
- MARCHF6 (membrane associated ring-CH-type finger 6)
- TOP2B (DNA topoisomerase II beta)
- PHF3 (PHD finger protein 3)
